Organism: Homo sapiens
Source: Harmonizome dataset Tahoe Therapeutics Tahoe 100M Perturbation Atlas
Set type: drug perturbation
Association: gene-drug perturbation associations by differential expression of gene following drug perturbation
Measurement: gene expression by RNA-seq

Increased expression (100):
IGFBP3, LDHA, VIM, CD44, PKM, TMSB10, LOC112694756, PTMA, AKAP12, ENO1, MT2A, ANXA1, HSP90AB1, BASP1, HSP90B1, RPS12, TXNIP, RPS3, B2M, FTH1, ERO1A, ZMYND8, DNER, IGF2, PABPC1,
YBX3, CALM1, RPL23, ERRFI1, NPM1, POTEF, EEF2, RPL12, HILPDA, NAMPT, CLIP1, GAPDH, RPS17, KTN1, MED13, EIF1, GBE1, APLP2, SEMA3C, FTL, ASPH, RPL15, P4HA1, HLA-B, ANKRD11,
GOLGA4, PHLDB2, RPL9, SLC2A3, RPS6, RPL7A, NAP1L1, HNRNPH1, CXCL8, NIPBL, PDIA3, POLR2A, ZFP36L1, BIRC3, DNAJC5, ANGPTL4, RPL31, TPT1, TAF1D, PRRC2C, TXNRD1, MYH9, TPI1, EGR1, RPS23,
TGM2, BOD1L1, RPS25, SRRM2, DGKD, ESYT2, HSP90AA1, NDRG1, PPIG, RPL26, DARS1, PICALM, MYO9B, ARIH1, RPL37A, RPS27A, JMJD1C, IRAK2, TPM4, TMF1, CEP290, EIF2S2, AKAP9, RPL11, RPLP0

Decreased expression (100):
KCNMA1, PRKCA, AGAP1, HMGA2, DST, PRSS23, IMMP2L, HSPA5, NAV2, INTS6, ZC3HAV1, NUFIP2, UBE2E2, TAS2R14, ZSWIM6, AHNAK, TRPC4AP, ARMH4, THSD4, HNRNPA2B1, PRH1, TBL1XR1, ASXL1, ATG7, RAD51B,
PTPRK, FUS, ERBIN, AKT3, SLC2A13, BRIP1, MDGA2, APBB2, GNAS, DDX60, DPYD, FBXO11, NDEL1, VCL, ZBTB20, EXOC4, IGF1R, IGF2BP3, SMAD2, NINL, SPOCK1, ARID1B, KIAA1671, FLNA, ZEB1,
ACER3, FOXO3, TBCA, NT5E, PARP14, HMGB1, MTHFD1L, PITPNC1, MACF1, AK1, DMXL1, ARHGEF28, GPR75-ASB3, RPS6KA2, ELOF1, TCF12, TANC2, NUP153, ANKLE2, TNRC18, TRIP12, BBX, NEDD4L, SRGAP1, FBXL7,
COPB1, RASAL2, RBM39, RAI14, CHIC2, RIGI, SCLT1, AUH, ZNF451, MARK3, TIMP1, EPN2, SMURF2, PCNX2, BICD1, SDC4, ATP1B3, PARD3, RSF1, KLF7, TRIO, PRR16, COA1, CCND1, RUNX1

Gene set: CP21R7_SW 1271
CP21R7 perturbation in SW 1271 cell line (Tahoe Therapeutics)
